Organism: Mus musculus
Source: BioGRID ORCS
Library: Mouse druggable genome (Elledge, 2021) (CRISPRn, knockout, Cas9)
Format: in vivo, negative selection
Genes scored: 7253
Analysis: MaGeCK
Hit criterion: Score.4 (FDR) < 0.1
Study: Martin TD (2021), PMID 34529489

Hits (43):
- Nudt11 (nudix hydrolase 11): Rank 1
- Nudt10 (nudix hydrolase 10): Rank 2
- Hmga1 (high mobility group AT-hook 1): Rank 3
- Hmga1b (high mobility group AT-hook 1B): Rank 4
- Hba-a2 (hemoglobin alpha, adult chain 2): Rank 5
- Hba-a1 (hemoglobin alpha, adult chain 1): Rank 6
- Bglap (bone gamma carboxyglutamate protein): Rank 7
- Sap18 (Sin3A-associated polypeptide 18): Rank 8
- Rnaset2b (ribonuclease T2B): Rank 9
- Sap18b (Sin3A-associated polypeptide 18B): Rank 10
- Bglap2 (bone gamma-carboxyglutamate protein 2): Rank 11
- Rnaset2a (ribonuclease T2A): Rank 12
- Il22b (interleukin 22B): Rank 13
- Il11ra3 (interleukin 11 receptor subunit alpha 3): Rank 16
- Il11ra2 (interleukin 11 receptor subunit alpha 2): Rank 15
- Rad51d (RAD51 paralog D): Rank 17
- Il22 (interleukin 22): Rank 18
- Hsd17b10 (hydroxysteroid (17-beta) dehydrogenase 10): Rank 19
- Ppcs (phosphopantothenoylcysteine synthetase): Rank 20
- Pgs1 (phosphatidylglycerophosphate synthase 1): Rank 21
- Prune1 (prune exopolyphosphatase): Rank 22
- Nsmce1 (NSE1 homolog, SMC5-SMC6 complex component): Rank 23
- Ahcy (S-adenosylhomocysteine hydrolase): Rank 24
- Sepsecs (Sep (O-phosphoserine) tRNA:Sec (selenocysteine) tRNA synthase): Rank 25
- Mthfd1 (methylenetetrahydrofolate dehydrogenase (NADP+ dependent), methenyltetrahydrofolate cyclohydrolase, formyltetrahydrofolate synthase): Rank 26
- Eif3j1 (eukaryotic translation initiation factor 3, subunit J1): Rank 27
- Prss2 (serine protease 2): Rank 28
- Ggps1 (geranylgeranyl diphosphate synthase 1): Rank 29
- Eif3j2 (eukaryotic translation initiation factor 3, subunit J2): Rank 30
- Top3a (topoisomerase (DNA) III alpha): Rank 31
- Amd1 (S-adenosylmethionine decarboxylase 1): Rank 32
- Lig3 (ligase III, DNA, ATP-dependent): Rank 33
- Amd2 (S-adenosylmethionine decarboxylase 2): Rank 34
- Ppp4c (protein phosphatase 4, catalytic subunit): Rank 35
- Hbb-bt (hemoglobin, beta adult t chain): Rank 36
- Gapdh (glyceraldehyde-3-phosphate dehydrogenase): Rank 37
- Gsta1 (glutathione S-transferase, alpha 1 (Ya)): Rank 38
- Prkcsh (protein kinase C substrate 80K-H): Rank 39
- Ppa1 (pyrophosphatase (inorganic) 1): Rank 40
- Nid1 (nidogen 1): Rank 41
- Ears2 (glutamyl-tRNA synthetase 2, mitochondrial): Rank 42
- Tomm40 (translocase of outer mitochondrial membrane 40): Rank 43
- Trmu (tRNA 5-methylaminomethyl-2-thiouridylate methyltransferase): Rank 44

Screen: Tumor cell survival in CT26
Hit genes are significantly depleted upon KO in a tumor sample grown in immunocompetent hosts
Cells: CT26 (Colonic Cancer Cell Line)
Setup: Implantation to Mouse Model
Phenotype: tumorigenicity
